Gene set: CYBB
Organism: Homo sapiens
Source: Harmonizome dataset LINCS L1000 CMAP CRISPR Knockout Consensus Signatures
Set type: gene perturbation
Association: gene-gene associations by differential expression of gene A following perturbation of gene B
Measurement: gene expression by L1000 assay
cytochrome b-245, beta polypeptide. Cytochrome b (-245) is composed of cytochrome b alpha (CYBA) and beta (CYBB) chain. It has been proposed as a primary component of the microbicidal oxidase system of phagocytes. CYBB deficiency is one of five described biochemical defects associated with chronic granulomatous disease (CGD). In this disorder, there is decreased activity of phagocyte NADPH oxidase; neutrophils are able to phagocytize bacteria but cannot kill them in the phagocytic vacuoles. The cause of the killing defect is an inability to increase the cell's respiration and consequent failure to deliver activated oxygen into the phagocytic vacuole. [provided by RefSeq, Jul 2008] (NCBI Entrez Gene Database, 1536)
Link: https://ncbi.nlm.nih.gov/gene/1536

Increased expression (250):
CXCL12, TFF3, OLFM1, FABP4, NTRK2, MAP7, SLC39A6, IKBKE, NFKBIE, TNC, H2AZ2, SPRR1B, RFC5, ASCL1, EREG, ABHD6, AKR7A3, PDE4B, MT1HL1, SNAP25, TUBB2A, UGT2B17, SELENOP, PIP, SERPINB5,
SRPX, MT2A, MT1H, SPRR1A, MT1X, MT1E, MS4A1, SORL1, PTGS2, ANXA6, CLDN8, ADGRA3, ALCAM, PTHLH, TYRP1, MAD2L1, LIMA1, AKR7A2, DHCR7, IRX5, ACAT2, FABP1, MARCKS, CXCL14, SOSTDC1,
BCL11A, UBE2N, STMN2, CCR7, RAD23B, COMMD8, ENPP1, LORICRIN, NRN1, NT5DC2, KIF20A, TP63, KIF14, SERPINB3, MCOLN1, CALML5, LSM5, HMGCS2, PEG10, TMEM45A, MYBL1, ADAM28, PRKDC, ZBTB18, LRIG1,
SGCE, CEP55, NOVA1, PRPF4, POSTN, FBN2, SPINK5, CCNB1, ADARB1, CDCA4, SFRP1, MAB21L2, APPL1, RPA3, SMC5, WSB2, AZU1, KRT6B, GSDME, PTTG1, GUSBP3, AREG, EPB41L4B, TBL1XR1, EAF2,
TAGLN, POLR2L, DNASE1L3, MMP3, CDK14, PLAU, ARPP19, TIMP3, ADAMDEC1, SCAF4, COPS7A, HPX, LPP, PPBP, SIRT3, HIP1, POP5, GMDS, SEH1L, UBE2E3, IGFBP4, LMO3, PRC1, FTO, DERA,
F2R, RUFY3, METRN, SACS, LANCL1, UGT2B15, RAPSN, DSC1, PIGB, MMP1, ECT2, MFAP2, HAL, FABP7, RGS13, TMEM14A, CENPF, POLE3, ARHGEF9, CHEK1, MT1G, DHCR24, TSLIG3A, ENO2, CGRRF1,
PPIF, ASB13, IGFBP2, SF3B5, KRT20, COL4A5, NKTR, DLGAP5, TUBB3, RAI14, KRCC1, SLC2A4RG, ARG1, F12, CDC25B, PCCB, LCE2B, TTC3, ENOPH1, BHLHE41, SHCBP1, GGH, LOXL1, MIS18A, ARHGAP32,
KIF1B, FMO5, GPA33, CRABP2, HS3ST2, KRT1, PMEL, ATP6V0E2, RAB4A, IDI1, BIRC5, MAPT, GAL, RAD51AP1, LOX, MSL2, SCGB2A2, SDF2L1, CRELD2, NELFB, FKTN, PUF60, ARMCX2, CD27, NEK2,
CDSN, SEPTIN6, PPP3CB, BMI1, DEXI, FGFBP1, PI3, ATP10D, G3BP1, SLC6A8, KRT2, SERPINB4, LMNB1, FOXM1, RMI1, IARS2, PEX3, CRLF1, TPD52, SS18L2, INSIG1, PMP22, CBR4, DSG1, GGCT,
MANF, TYR, MSMO1, CXCL6, CLCA2, SUCLG2, FAT2, PBX3, SLC26A3, VTCN1, NOTCH2, PLGRKT, CDK5R1, SETD6, SDC1, GPSM2, GSTM3, BUB1, SQLE, PLAGL1, ILF2, PKP1, DCXR, KRT5, HPR

Decreased expression (249):
CYP4B1, CHP1, HSPB8, LTF, ATF3, S100A10, PLAAT3, LCN2, GPRC5A, S100P, PLBD1, TACSTD2, ABHD4, CEACAM6, GNAS, SERPINA1, IFI27, LPAR6, CFI, CPM, ADI1, HSPA1A, KRT18, LGALS3BP, ADGRG2,
TSPAN8, MX1, SLPI, MDK, ELF3, GDF15, SCGB2A1, MVP, MSLN, ALOX5, CFB, CDKN1A, ARG2, WFDC2, EGFL6, LMO2, TMC5, CCL20, CHST15, SERINC5, FOLR1, HSPA6, UCP2, PFKFB3, MAGEA3,
RBM47, LAMC1, LY6E, CASP10, CRISP3, ADIRF, AGR2, WARS1, BLVRB, DKK1, GULP1, PLAAT4, FOSB, HLA-DMB, WASHC4, LYPD1, SCPEP1, SERPINH1, IRS2, CHMP4A, CSGALNACT1, GALNT12, LAMA2, JUP, EPS8,
EPHX1, IFI44, FOXO1, NID1, RBPMS, DYNLL1, BST2, IFI6, NR4A1, HSPH1, AKR1C2, C3, NPTX2, INAVA, EPCAM, ABCA8, LAMB1, IFI44L, TNFAIP2, ANXA4, PODXL, GMPR, VLDLR, DEPP1, SPR,
GJA1, UBE2L6, KLF5, CHAC1, CTSH, TAX1BP3, GADD45A, ECM2, FCGR2A, IDO1, SERPINA5, ALDH3A2, SLC2A3, GSR, PLPP3, RNF167, IFI16, NFE2, MET, PDZD2, FILIP1L, GALC, MSMB, HLA-DPA1, IFI35,
TNFRSF10B, CD55, PCSK5, EGR3, NEU1, SLC7A7, GPX3, DPYD, LGALS3, PELO, XAF1, CNPY3, CTH, SLC12A7, RCAN2, GABARAPL1, MECOM, S100A12, OLFML3, TGM2, KDR, GSTP1, RSAD2, AQP3, TCIM,
RCBTB2, RTP4, ARNT2, ITGAM, TGFBI, CST1, MYOF, TFPI2, RGS5, MEIS2, NEFH, APOL1, PRKAR2B, BRD4, CALCOCO2, FXYD3, CP, AMOTL2, SLC7A5, EGR1, BAG3, MBNL2, TPPP3, DAPK1, COCH,
TWIST1, MAF, ALDH2, SLC16A5, CTSE, MUC5B, PSCA, RGS4, PARP12, ELF4, NID2, GABRP, TGFB1, GMFG, ITIH5, DEFB1, ECM1, IL13RA2, FXYD5, YAP1, CRISPLD2, SULT1A1, EPB41L1, RGL1, PTP4A3,
OAS1, MINK1, CDH1, AFF1, GABRE, DYNC1I1, MX2, IFI30, TPD52L1, CASP7, MAGEA12, RAPGEF2, KRT19, STK24, G6PD, ANXA11, DHRS2, SAMHD1, PARP4, UCHL1, MS4A6A, QPRT, NDNF, PRR13, CYBB,
VEGFA, PMAIP1, ALDH3B1, LAMP3, IVNS1ABP, TRIP6, AKR1C1, PLXND1, FGG, SERPINB8, ID3, ASS1, S100A11, PRSS23, STAT6, HMOX1, RBMS1, EDNRA, SLC34A2, KRT13, LAT2, HOXB2, STOM, ARRB2
